# TER-14687

Organism: Homo sapiens
Source: Enrichr library LINCS L1000 Chem Pert Consensus Sigs
Set type: genes differentially expressed after treatment with a drug or compound
Resource: https://maayanlab.cloud/sigcom-lincs/#/Download

Up-regulated or higher (247):
DKK1, PTK7, NR3C1, KLK13, TRIM22, CDC20, OLFML2A, EIF5, PTPRE, MME, S100A8, LSM1, MAP2K3, SLC22A4, NRIP3, GSR, LRRC59, SLC7A11, ITPKB, AHNAK2, CRK, CAV1, RCBTB2, YBX3, KLF10,
NLRP2, DYRK3, TXNRD1, INAVA, STAM, PGD, MS4A1, MTHFD2, SHROOM2, DUSP2, KLK10, MED6, CNN3, MLPH, SLC2A1, AK4, FOSL1, MDFIC, CXCL8, MRPS2, HIRA, CRISPLD2, ANXA6, TBXA2R, BAG3,
IPO7, PFKP, CA12, PHLDA2, CUX1, TUBB4B, TIPARP, STK17A, ATP6V1B2, EXPH5, FOSB, DNAJC9, RGS10, RUNX1, SERTAD2, KCTD9, PLAC8, NKX3-1, CLEC11A, CRYAB, OLFML3, STEAP1, COTL1, IGFBP6, DNM1L,
NPEPPS, GDI2, ALDH3A2, UGDH, CD1E, SPP1, SERPINH1, MAPK1, PHB2, IFI44L, SLC47A1, TMEM158, RAD23B, MAFB, RCOR1, FGF2, TUBB3, ADH5, SLC7A5, SUPV3L1, CREB3L1, CRABP2, HSPA1A, SOWAHC, CITED2,
HMOX1, DIPK1A, NEFH, CEMIP, PXMP2, AKR1C3, EPS8, PLIN3, CA2, EPHX1, TRIP6, IFI16, SLC1A5, CHST2, ALDH3A1, SFN, GSTT1, FSCN1, PPP1R15A, ABHD5, BTK, AKR1C1, DLST, PTGES, P3H2,
BPHL, TMEM164, PRSS21, ADAM10, RGCC, HSPA8, RSL1D1, KLK11, S100A7, FOXF2, IMPA2, PPP1R3C, WT1, PRTN3, DAPK1, CD99, GATAD2A, SELENBP1, UBE2S, LSM5, RAP2B, LHFPL6, OPN3, GALNT6, DUSP5,
LRP4, KLF6, SLC2A5, MAP1A, PTX3, PDLIM2, NQO1, HACD1, SPAG9, AKR1C2, RIT1, SLC14A1, GCLM, SFTPB, ANGPT1, DNTTIP2, FOLR1, AK1, WNT5A, ZBTB35, JPT1, LPXN, PCSK5, STAP1, PAGE4,
ASPA, TRAPPC3, KDM3A, MCM5, ADAM12, NOTCH2, XPO7, SFTPA2, ATP6V1D, HPGD, LBH, IFRD2, NDNF, EMP2, SHISAL1, POPDC3, TXN, ADGRG2, S100A11, GCLC, UBE3C, EXOC5, MSRB1, S100A2, ODC1,
TRIM16, COPS7A, TNFRSF1A, ECM1, MAX, RIPK4, NOTCH3, ASS1, LOXL2, DNAJC7, NXF1, CYP4B1, DIP2C, YME1L1, GSTP1, DENND1B, G6PD, FBXO28, CLCA4, LY96, KRCC1, MAP4K4, SLC1A3, ALOX5, S100A10,
ABCG2, DMTF1, ANTXR1, ABHD4, SRR, PNMA1, MCL1, TFAP2C, RBM14, RAB11FIP1, TUBB2A, CX3CR1, SPRR3, ANPEP, RNH1, TCTA, FUT8, STEAP3, SPATA20, RRAS2, AKR1B10, IER5

Down-regulated or lower (249):
CP, MYCN, LDOC1, MYB, TPD52, THAP11, SPAG1, HES1, TFPI2, C3, CSGALNACT1, COL14A1, CBR4, RGS5, CILP, UGT2B28, CD163, ADH1B, EPB41L4B, TSPAN13, CYFIP2, MT1F, MMP9, ICAM1, CDKN1B,
SC5D, ADAMTS1, PAH, MGP, MS4A4A, HHEX, RARRES1, SFRP1, CCL19, CRISP3, PROM1, CEP57, ITIH3, TMX4, EREG, RBP1, ENPP4, THBS4, C2, COL9A3, ELK3, COLEC11, ADGRF5, SORL1, MAP7,
MXRA5, CFB, ARHGEF40, ABCB1, PIK3R1, ALB, FRMD4B, SCG2, PERP, VLDLR, NFIB, QKI, AGTR1, HOXA5, PBX1, IKZF1, FGB, TNFSF10, DDR2, S100P, LEFTY1, STK39, FOXN3, CST3, CCL8,
TLE1, TCF4, PRKAR2B, KRT18, ADAMDEC1, PCLO, ARHGAP29, ISYNA1, DMXL2, PLA2G2A, CLU, LGALS1, MBNL1, SLC29A1, CACNA1D, TLR4, ANXA5, TESC, CTSC, EPHA4, PDE2A, GCH1, CXCL10, SERPINA5, SERPINI1,
SCGB1D2, DCLK1, OLFM4, DPT, LY75, RORA, ICA1, WWOX, ACTG2, GPR171, MMP12, CEACAM6, NCALD, ARHGDIB, PCK1, PDE10A, THBS1, CFH, MERTK, ETS2, MAGEA6, GRIA2, ACKR3, BIRC3, EPHA3,
MAGEA3, RASGRP1, SDC4, KLHL2, TXNIP, CYBA, PHLDA1, PLS1, SAMSN1, CCN3, DACH1, NFE2L3, SPARCL1, SLC12A2, UQCRQ, ASPN, MECOM, POLR2I, IRS2, MANSC1, UCP2, TFF3, PRELID3B, G0S2, MT1G,
FABP4, ERG, DSG2, CHGB, FKBP1B, LGR5, UPF3A, RNASE1, GNAS, F5, GC, RAPGEF5, TMED7, NTS, CPB1, CAMK2N1, WFDC2, PDE1A, APOD, TOX3, SLC39A8, PRSS3, C7, MEIS1, ABCG1,
CPE, NPY, PDE8A, TBC1D16, DEPTOR, ANG, MEOX1, PEG3, ATP5F1E, HMGCS2, PTPRN2, PROX1, AHR, DNAJC12, DOCK9, PTCH1, NFAT5, LRRN3, PLCB4, RELN, ST6GALNAC5, CXCL5, IGFBP5, FZD6, ABAT,
DLK1, PLCB1, IQGAP2, PIGT, PLA2G7, ASL, MBP, SOBP, PLPP2, GRB14, SLC38A1, IL17RB, GATM, NTRK2, PDGFRL, OARD1, FILIP1L, GOLGA8A, GUCY1A1, WWP2, DNAJC6, KCNK3, PSD3, TMEM176A, C3AR1,
SEMA6A, SHTN1, ZBTB38, MEOX2, SOX9, VCAN, LYZ, LRIG1, ECT2, ZFPM2, MYO6, TCIM, SDC2, PCSK1, CCN2, IRF6, EIF5A, PLXNB1, C1QA, HAND1, CPQ, ADD3, RBP4, NYNRIN
